# E-7449

Organism: Homo sapiens
Source: Enrichr library LINCS L1000 Chem Pert Consensus Sigs
Set type: genes differentially expressed after treatment with a drug or compound
Resource: https://maayanlab.cloud/sigcom-lincs/#/Download

Up-regulated or higher (245):
CD200, GJA1, PLEK, CCL5, INPP5F, ISG15, HMGCS2, RGS1, LANCL1, MB, KRT14, ADGRG6, SH3BGRL3, CACNA2D2, WWTR1, SERPINI1, PCNA, TCEAL9, MSMO1, NUBPL, WNT5A, PSMB9, ROBO1, SCGB2A1, TAP1,
NUDT6, LIPA, CRYZ, TUBA1A, FXYD3, EMP2, STEAP1, RPS27L, SH3BGRL, LPXN, CDKN1B, CGRRF1, CD40, CSRP2, ZBED8, TNFAIP6, HLA-DRA, MID1, PIP, LY96, FAS, ADIRF, SNAP25, PNRC1, PDGFD,
CXCL14, APOBEC3B, HILPDA, HMGN3, LY75, HOXC10, PRKACB, CXCL12, CALML5, TM2D3, ATP8B1, CCL4, MARCKS, TYROBP, CSTA, UGT2A3, ECI2, SLC16A4, GSTA4, LUM, GLCE, TMEM45A, CROT, CXCL13, TXNDC15,
SSR3, MAGT1, MTERF3, BIRC3, SPINK5, KRT5, TM2D1, YPEL5, NAT1, ZG16, EGLN3, TBC1D9, CASP2, IFITM1, KMO, IGF2BP3, PTPRCAP, TFPI, CXCL9, SPTSSA, KCNJ2, HLA-DPA1, CNN3, CD52, HSPB8,
SERPINE2, UGT2B17, WASHC3, NR3C2, B4GAT1, DMAC2L, TSPAN6, LONP2, GSTM3, GPR137B, CTBS, GALNT6, CRIP1, KRT13, CASP7, TRMT1L, WIPI1, PCLAF, LAMP3, IFI44, PSMD10, TSPAN13, THBD, IL32, HLA-DPB1,
SMPDL3A, GATM, DUSP6, GGH, RALGPS2, HPGD, GABARAPL2, EAPP, IFIT1, UGT2B15, PPP1R3C, ZNF32, PLXNC1, GLTP, UGT2B28, AGA, BDH2, RABAC1, SLC39A8, CLCA1, SRGN, MMP1, SLC35A5, STK10, ZNF721,
JCHAIN, CCNG2, COA1, ZBTB20, CRIPT, CXCL10, PRR5L, DHRS2, NIT2, CA12, TCIM, BTG1, BCL2A1, TRIM22, OAS1, DOCK4, SNAP23, CLU, ALCAM, CLDND1, VCAM1, SLC1A1, CCL19, IFI16, STK17A,
HSD17B11, NDUFB7, AMACR, SGCE, MAP2K6, QPCT, PEG10, HMG20B, SIRT3, PEX2, RAPGEF5, SPATS2, TMEM14A, CDK1, IL15, GRAMD1C, RCN2, MATN2, RGS2, CD69, GPNMB, MPZL2, CBR4, DDX60, MAP7,
GTPBP8, SDC2, CLEC2B, BCHE, MAF, IFI44L, TMEM50B, NR3C1, GNG11, TOX, CYB5R2, TMEM41B, PAPSS2, DNAJC12, SLC26A2, ADH1C, RAB40B, FBXO3, SGK1, HEY1, BEX3, PCK1, DCPH1, NETO2, SLC26A3,
IFI6, GLRX, CCNE2, COA3, TAC1, CAVIN3, MREG, DIPK1A, IFI27, WIPF1, EHHADH, LIMA1, ADGRG2, ZNF652, NRN1, TIMM17B, FAM162A, HSPA2, MS4A12, CDKN2C

Down-regulated or lower (245):
GLS, AZU1, TMC5, EIF3B, DKC1, HSPA9, RBM26, ADIPOQ, LRRC59, WWC1, NUDC, NOP2, ADD2, THOC2, GALNT3, RRP12, ANKRD11, ACTN1, YME1L1, ZBTB18, P4HTM, MDH2, GCN1, GAB2, STC1,
SMARCA4, CSGALNACT1, HDLBP, NBPF10, S100A12, RERE, UCP2, HNRNPM, EREG, MYO7A, NACC2, KLK11, CD163, C3, SFRP4, CDK2AP1, PLXNA3, DHCR7, GNL2, MICAL2, IGHMBP2, HACD1, NAXD, FBLN1, SLC5A6,
BMP4, KIF1B, JAG1, ASPN, FAM171A1, PROM1, F13A1, AP2A2, NT5E, CFD, CPSF1, CIDEC, CSPP1, ELANE, TKT, NOTCH3, GAL, OLFM4, VTCN1, PDZK1IP1, LCN2, MYLK, HSPA6, LONP1, WDR74,
AACS, PRPF8, DDX21, RNASE2, CD209, NUCLEOLIN, MYBL2, LMOD1, ELN, CASP10, GADD45A, PIEZO1, DNM1L, SCRIB, IGFBP5, PSMD2, GPRC5B, S100A9, VSIG4, TRIM28, GPRC5A, PTX3, BOP1, ADAP1, CLTB,
SEC16A, CTNND2, CEBPB, CAMP, SNRNP200, LRPPRC, MS4A6A, KLK10, SRC, PABPC4, CAVIN1, IRAK1, MPP1, SERPING1, STEAP3, RUVBL2, GALNT10, NXF1, DBN1, NAT10, OLFML2B, COQ8A, GABRP, ANXA3, CYP1B1,
LRIG1, AREG, SF1, PLAU, CIZ1, LTF, EIF3A, GTF2IRD1, VPREB3, GREB1, MAN1C1, HGH1, ZNF423, DNAJC6, CRISP3, HNRNPDL, CCDC81, MKI67, RBM47, C2CD2, SND1, CILP, MLXIP, BPI, TPPP3,
PUM3, TNFSF13, HNRNPA3, CEACAM8, SLC7A1, IRS2, REG1A, GLUL, EIF5B, ACTG2, JMJD6, FLNA, GLB1L2, MFAP5, DUOX2, E2F2, CLEC10A, FBP1, GTPBP4, PUF60, CRISPLD2, MYB, ENC1, PARD3, PODXL,
EIF4G1, DEPTOR, HBD, PTBP1, LIF, ODC1, IPO5, CXCL3, PLXNA1, ZFP36L2, G0S2, GFPT2, ADCY2, LARP1, HOXB6, PPIG, SMC1A, LYN, PPL, HSP90AB1, PCDH9, DPEP1, NSMF, HSF1, YBX3,
MYC, TLK2, LGR5, SRRT, EPB41L2, SART1, TCERG1, AOX1, TWNK, ANKRD10, S100A8, TAGLN, STX1A, AKAP1, DVL1, FAM168B, MYH11, SNRNP70, ALDH3B1, DNAJC2, RANGAP1, PF4, EPCAM, GPI, EGR1,
CCR2, SSRP1, RUFY1, KCNQ1, LAPTM4B, HUWE1, DEFA4, ENAH, SEC14L1, INSR, CLASRP, HSPH1, IMP4, PGC, SMOX, PAK1, DYNC1H1, GOLGA4, RRS1, HSPA1A
